Gene list: LJP006 HCC515 24H-THZ-2-98-01-10
Species: Homo sapiens
Database: Enrichr library LINCS L1000 Chem Pert
Set type: genes differentially expressed after treatment with a drug or compound
Resource: https://clue.io/

Up-regulated or higher (45):
TIPARP, FOSL1, SPRY2, ASNS, IGKV1-5, CHAC1, NCK1, DPYSL3, SLC35G2, PI3, LOC100505650, CXCL1, FABP5, RPS6KA2, TFF1, S100A2, DCLK1, TCF7L2, PSAT1, FABP4, IER3, IL1RN, CXCL14, PYCR1, CXCL8,
CCL20, PABPC4, SEPTIN10, IGKC, CAPN2, ATP2B1, ARL4C, SLC7A11, DUOX2, TM4SF1, NFKB2, ITPR3, EVI2B, GRB10, SLC27A3, BHLHE41, KLF4, PTX3, TFF3, TCN1

Down-regulated or lower (48):
- TIAM1 (TIAM Rac1 associated GEF 1)
- EFHD1 (EF-hand domain family member D1)
- SLC16A4 (solute carrier family 16 member 4)
- MYLK (myosin light chain kinase)
- FGA (fibrinogen alpha chain)
- SRGN (serglycin)
- TNS3 (tensin 3)
- LGALS3BP (galectin 3 binding protein)
- MFAP3L (microfibril associated protein 3 like)
- STMN1 (stathmin 1)
- CPS1 (carbamoyl-phosphate synthase 1)
- FGB (fibrinogen beta chain)
- WFDC1 (WAP four-disulfide core domain 1)
- CD99 (CD99 molecule (Xg blood group))
- PRSS23 (serine protease 23)
- GPER1 (G protein-coupled estrogen receptor 1)
- SCRG1 (stimulator of chondrogenesis 1)
- RCAN1 (regulator of calcineurin 1)
- ID2 (inhibitor of DNA binding 2)
- VAMP8 (vesicle associated membrane protein 8)
- AMIGO2 (adhesion molecule with Ig like domain 2)
- GPM6B (glycoprotein M6B)
- AEBP1 (AE binding protein 1)
- TARP (TCR gamma alternate reading frame protein)
- FGG (fibrinogen gamma chain)
- TUBA1A (tubulin alpha 1a)
- EFS (embryonal Fyn-associated substrate)
- TIMP3 (TIMP metallopeptidase inhibitor 3)
- CA12 (carbonic anhydrase 12)
- NREP (neuronal regeneration related protein)
- PTGDS (prostaglandin D2 synthase)
- AQP1 (aquaporin 1 (Colton blood group))
- TSPAN13 (tetraspanin 13)
- NEDD9 (neural precursor cell expressed, developmentally down-regulated 9)
- DNM1L (dynamin 1L)
- CPM (carboxypeptidase M)
- LTBP1 (latent transforming growth factor beta binding protein 1)
- IFITM1 (interferon induced transmembrane protein 1)
- TPM1 (tropomyosin 1)
- EFEMP1 (EGF-like fibulin extracellular matrix protein 1)
- ITGAE (integrin subunit alpha E)
- CD24 (CD24 molecule)
- CDK19 (cyclin dependent kinase 19)
- PLP1 (proteolipid protein 1)
- NOTCH1 (notch receptor 1)
- AMD1 (adenosylmethionine decarboxylase 1)
- PCP4 (Purkinje cell protein 4)
- HSPA2 (heat shock protein family A (Hsp70) member 2)
